Set: BRD-A90451247_KU-60019_HA1E_24_h_1.11_um
Species: Homo sapiens
Database: Harmonizome dataset LINCS L1000 CMAP Signatures of Differentially Expressed Genes for Small Molecules
Set type: small molecule perturbation
Association: gene-small molecule associations by differential expression of gene following small molecule perturbation
Measurement: gene expression by L1000 assay

Increased expression (93):
- 1060P11.3
- ABCA1 (ATP binding cassette subfamily A member 1)
- ACKR3 (atypical chemokine receptor 3)
- ADA2 (adenosine deaminase 2)
- ALAS1 (5'-aminolevulinate synthase 1)
- ALDH2 (aldehyde dehydrogenase 2 family member)
- ALDH3A2 (aldehyde dehydrogenase 3 family member A2)
- ASS1 (argininosuccinate synthase 1)
- C3AR1 (complement C3a receptor 1)
- CALML3 (calmodulin like 3)
- CD24 (CD24 molecule)
- CEACAM6 (CEA cell adhesion molecule 6)
- CEBPD (CCAAT enhancer binding protein delta)
- CELF2 (CUGBP Elav-like family member 2)
- CES2 (carboxylesterase 2)
- CHAC1 (ChaC glutathione specific gamma-glutamylcyclotransferase 1)
- CLEC2B (C-type lectin domain family 2 member B)
- COL1A2 (collagen type I alpha 2 chain)
- COL3A1 (collagen type III alpha 1 chain)
- COL5A1 (collagen type V alpha 1 chain)
- COLEC12 (collectin subfamily member 12)
- CORO1A (coronin 1A)
- CREB1 (cAMP responsive element binding protein 1)
- CTSS (cathepsin S)
- CXCR4 (C-X-C motif chemokine receptor 4)
- DAPK1 (death associated protein kinase 1)
- DDX3Y (DEAD-box helicase 3 Y-linked)
- DSP (desmoplakin)
- EPB41L3 (erythrocyte membrane protein band 4.1 like 3)
- FAR2 (fatty acyl-CoA reductase 2)
- FCGBP (Fc gamma binding protein)
- FGFR3 (fibroblast growth factor receptor 3)
- FOXN3 (forkhead box N3)
- FRS2 (fibroblast growth factor receptor substrate 2)
- FRZB (frizzled related protein)
- FZD5 (frizzled class receptor 5)
- GALC (galactosylceramidase)
- GASK1B (golgi associated kinase 1B)
- GPNMB (glycoprotein nmb)
- GPR183 (G protein-coupled receptor 183)
- HCAR3 (hydroxycarboxylic acid receptor 3)
- IGHD (immunoglobulin heavy constant delta)
- IGHM (immunoglobulin heavy constant mu)
- IGKV1-5 (immunoglobulin kappa variable 1-5)
- IGKV3-20 (immunoglobulin kappa variable 3-20)
- IGKV4-1 (immunoglobulin kappa variable 4-1)
- IGL (immunoglobulin lambda locus)
- IGLJ3 (immunoglobulin lambda joining 3)
- IL13RA2 (interleukin 13 receptor subunit alpha 2)
- IMPA2 (inositol monophosphatase 2)
- INAVA (innate immunity activator)
- ITGB2 (integrin subunit beta 2)
- KDM5D (lysine demethylase 5D)
- KLF4 (KLF transcription factor 4)
- KLF9 (KLF transcription factor 9)
- KLHDC2 (kelch domain containing 2)
- KRT18 (keratin 18)
- LAMP3 (lysosome associated membrane protein 3)
- LAPTM4B (lysosomal protein transmembrane 4 beta)
- LOX (lysyl oxidase)
- MDM2 (MDM2 proto-oncogene)
- MFAP5 (microfibril associated protein 5)
- NCF4 (neutrophil cytosolic factor 4)
- OLFM4 (olfactomedin 4)
- OXA1L (OXA1L mitochondrial inner membrane insertase)
- PLAC8 (placenta associated 8)
- PLBD1 (phospholipase B domain containing 1)
- PLS1 (plastin 1)
- POSTN (periostin)
- PPP2R5E (protein phosphatase 2 regulatory subunit B'epsilon)
- PTPRC (protein tyrosine phosphatase receptor type C)
- RCBTB2 (RCC1 and BTB domain containing protein 2)
- RGCC (regulator of cell cycle)
- RPS4Y1 (ribosomal protein S4 Y-linked 1)
- RSAD2 (radical S-adenosyl methionine domain containing 2)
- SAMSN1 (SAM domain, SH3 domain and nuclear localization signals 1)
- SCG2 (secretogranin II)
- SDC1 (syndecan 1)
- SLAMF7 (SLAM family member 7)
- SNX7 (sorting nexin 7)
- SPRR1A (small proline rich protein 1A)
- SST (somatostatin)
- STAT1 (signal transducer and activator of transcription 1)
- SULF1 (sulfatase 1)
- TGFB3 (transforming growth factor beta 3)
- TIMP2 (TIMP metallopeptidase inhibitor 2)
- TMEM176B (transmembrane protein 176B)
- TRAPPC6A (trafficking protein particle complex subunit 6A)
- VPS28 (VPS28 subunit of ESCRT-I)
- ZFAND5 (zinc finger AN1-type containing 5)
- ZFP36 (ZFP36 zinc finger CCCH-type)
- ZIC1 (Zic family zinc finger 1)
- ZNF318 (zinc finger protein 318)

Decreased expression (23):
NPY SACS MCAM PDLIM1 MBD2 LTF TMEM100 DDX10 XIST AGTR1 NPY1R PRPS2 NKX3-1 AREG PIP PAN2 SIGLEC15 LIMS1 PIK3R1 C7 TNC NR2F2 WDR7
